Organism: Homo sapiens
Source: Harmonizome dataset Tahoe Therapeutics Tahoe 100M Perturbation Atlas
Set type: drug perturbation
Association: gene-drug perturbation associations by differential expression of gene following drug perturbation
Measurement: gene expression by RNA-seq

Increased expression (51):
- HSP90AB1 (heat shock protein 90 alpha family class B member 1)
- HSPH1 (heat shock protein family H (Hsp110) member 1)
- LMO7 (LIM domain 7)
- EEF2 (eukaryotic translation elongation factor 2)
- HSP90AA1 (heat shock protein 90 alpha family class A member 1)
- ANXA2 (annexin A2)
- UBC (ubiquitin C)
- PRRC2C (proline rich coiled-coil 2C)
- PTK2 (protein tyrosine kinase 2)
- HSPA8 (heat shock protein family A (Hsp70) member 8)
- FTL (ferritin light chain)
- ERO1A (endoplasmic reticulum oxidoreductase 1 alpha)
- ZSWIM6 (zinc finger SWIM-type containing 6)
- VIM (vimentin)
- GPC6 (glypican 6)
- RACK1 (receptor for activated C kinase 1)
- MATR3 (matrin 3)
- FTH1 (ferritin heavy chain 1)
- FNDC3B (fibronectin type III domain containing 3B)
- RPS6 (ribosomal protein S6)
- SLC38A1 (solute carrier family 38 member 1)
- HSPD1 (heat shock protein family D (Hsp60) member 1)
- DSCAM (DS cell adhesion molecule)
- RPL35A (ribosomal protein L35a)
- FN1 (fibronectin 1)
- PABPC1 (poly(A) binding protein cytoplasmic 1)
- NF1 (neurofibromin 1)
- HSPA5 (heat shock protein family A (Hsp70) member 5)
- SND1 (staphylococcal nuclease and tudor domain containing 1)
- PKM (pyruvate kinase M1/2)
- NDRG1 (N-myc downstream regulated 1)
- HSPA6 (heat shock protein family A (Hsp70) member 6)
- HSPA1A (heat shock protein family A (Hsp70) member 1A)
- RPS3 (ribosomal protein S3)
- TMSB10 (thymosin beta 10)
- TBC1D22A (TBC1 domain family member 22A)
- PATJ (PATJ crumbs cell polarity complex component)
- PTPN12 (protein tyrosine phosphatase non-receptor type 12)
- RPS12 (ribosomal protein S12)
- RPLP1 (ribosomal protein lateral stalk subunit P1)
- EGFR (epidermal growth factor receptor)
- MYO1E (myosin IE)
- GAPDH (glyceraldehyde-3-phosphate dehydrogenase)
- RPL37A (ribosomal protein L37a)
- ELOVL5 (ELOVL fatty acid elongase 5)
- RPL23 (ribosomal protein L23)
- HSP90B1 (heat shock protein 90 beta family member 1)
- GBE1 (1,4-alpha-glucan branching enzyme 1)
- ATXN1 (ataxin 1)
- LGALS12 (galectin 12)
- SIPA1L1 (signal induced proliferation associated 1 like 1)

Decreased expression (45):
EFNA5, PSD3, PDE10A, PDE4D, TRIO, EXT1, CDH13, RORA, VCL, NALF1, ASPH, NKD1, PTPRM, SMYD3, NFAT5, RAD51B, SETD5, PRKCA, ADARB2, STC1, IMMP2L, HMGA2, IGFBP3, DST, NHSL1,
FNDC3A, SEC31A, LDHA, ROBO2, PTMA, CD55, ASH1L, LAMB3, MT2A, SRRM2, ERRFI1, BAIAP2L1, ROBO1, MAML2, RPS8, TXNRD1, FLNB, TPT1, PITPNC1, LRRFIP1

Gene list: Bortezomib_NCI-H596
Bortezomib perturbation in NCI-H596 cell line (Tahoe Therapeutics)
